Gene set: CPC006 RMUGS 6H-(s)-(-)-bay k 8644-10.0
Species: Homo sapiens
Database: Enrichr library LINCS L1000 Chem Pert
Set type: genes differentially expressed after treatment with a drug or compound
Resource: https://clue.io/

Up-regulated or higher (36):
AAK1, ADCK2, ADCY2, ADGRB1, AKAP13, AP3S2, ARID1A, ASRGL1, ASS1, ATF4, ATG12, BABAM2, BAHD1, BCL2, BID, C6orf62, CAT, CCDC93, CDK5R1, CENPN, CLDN7, CYP1A1, DDX17, DEPDC5, DHRS12,
DNTTIP2, DOCK9, DR1, EIF4B, ERVMER34-1, FOSL1, H4C4, LAGE3, STUB1, STX1A, ZXDB

Down-regulated or lower (66):
ATP2B3, RREB1, ENDOU, CBX8, PHKA1, PPP1R14B, ADAM17, NBR1, LHCGR, LEPR, ARFGAP1, MOG, CD63, IMPG1, PPIB, MTMR7, WSB2, DICER1, CPD, PCBD1, ATP1B1, H2BC8, KCNJ16, IGHMBP2, RASGRP2,
FBXO11, CEP76, TBC1D1, CHAC1, KCNMA1, ATP2B2, MYCBP2, NPEPL1, NQO2, RPA1, PKLR, MPZL1, RABEPK, PSG1, RPL18, REEP4, MAP2K2, KCNK5, HUS1, NOX1, ANK1, TJAP1, NCR3, SOX11, XPNPEP2,
DUSP6, MEIS3P1, ZBTB24, EDA2R, PTPN13, ATP5MJ, FASTKD5, NR4A3, IPO7, PGAM1, CAPG, NPHP4, APOE, WNT7A, HUNK, NSUN5
